Organism: Homo sapiens
Source: Harmonizome dataset CMAP Signatures of Differentially Expressed Genes for Small Molecules
Set type: small molecule perturbation
Association: gene-small molecule associations by differential expression of gene following small molecule perturbation
Measurement: gene expression by microarray

Increased expression (100):
- PDLIM7 (PDZ and LIM domain 7)
- MPPE1 (metallophosphoesterase 1)
- SLC19A1 (solute carrier family 19 member 1)
- VDR (vitamin D receptor)
- RELB (RELB proto-oncogene, NF-kB subunit)
- TSSK2 (testis specific serine kinase 2)
- FRS3 (fibroblast growth factor receptor substrate 3)
- PRDX2 (peroxiredoxin 2)
- FUT6 (fucosyltransferase 6)
- FOXG1 (forkhead box G1)
- SCARB2 (scavenger receptor class B member 2)
- RPP25 (ribonuclease P/MRP subunit p25)
- SIT1 (signaling threshold regulating transmembrane adaptor 1)
- MMP3 (matrix metallopeptidase 3)
- PWAR5 (Prader Willi/Angelman region RNA 5)
- CLN6 (CLN6 transmembrane ER protein)
- ERN1 (endoplasmic reticulum to nucleus signaling 1)
- CABP1 (calcium binding protein 1)
- ZNF589 (zinc finger protein 589)
- NOP16 (NOP16 nucleolar protein)
- REST (RE1 silencing transcription factor)
- PHOX2A (paired like homeobox 2A)
- TFAP4 (transcription factor AP-4)
- FBXL15 (F-box and leucine rich repeat protein 15)
- EFR3B (EFR3 homolog B)
- FURIN (furin, paired basic amino acid cleaving enzyme)
- GABRR2 (gamma-aminobutyric acid type A receptor subunit rho2)
- ARHGAP1 (Rho GTPase activating protein 1)
- SH2B1 (SH2B adaptor protein 1)
- TGFB2 (transforming growth factor beta 2)
- ATP6V1G2 (ATPase H+ transporting V1 subunit G2)
- GAD2 (glutamate decarboxylase 2)
- FRMD4A (FERM domain containing 4A)
- SNRPN (small nuclear ribonucleoprotein polypeptide N)
- COL9A2 (collagen type IX alpha 2 chain)
- CLTB (clathrin light chain B)
- NYNRIN (NYN domain and retroviral integrase containing)
- NUMA1 (nuclear mitotic apparatus protein 1)
- EML2 (EMAP like 2)
- CHRNB2 (cholinergic receptor nicotinic beta 2 subunit)
- CSNK1E (casein kinase 1 epsilon)
- IL33 (interleukin 33)
- FAM13A (family with sequence similarity 13 member A)
- GPR21 (G protein-coupled receptor 21)
- RBM48 (RNA binding motif protein 48)
- EFNA3 (ephrin A3)
- ATF6B (activating transcription factor 6 beta)
- VAMP2 (vesicle associated membrane protein 2)
- PKNOX2 (PBX/knotted 1 homeobox 2)
- ESR1 (estrogen receptor 1)
- NPAS2 (neuronal PAS domain protein 2)
- EPAS1 (endothelial PAS domain protein 1)
- H4C5 (H4 clustered histone 5)
- H1-3 (H1.3 linker histone, cluster member)
- PICK1 (protein interacting with PRKCA 1)
- EMP1 (epithelial membrane protein 1)
- DUOX2 (dual oxidase 2)
- ALDOB (aldolase, fructose-bisphosphate B)
- ODF2 (outer dense fiber of sperm tails 2)
- KLHL20 (kelch like family member 20)
- CXCR6 (C-X-C motif chemokine receptor 6)
- CD80 (CD80 molecule)
- ETV5 (ETS variant transcription factor 5)
- IFT122 (intraflagellar transport 122)
- PPIL2 (peptidylprolyl isomerase like 2)
- CNPY4 (canopy FGF signaling regulator 4)
- PLEKHA6 (pleckstrin homology domain containing A6)
- TADA3 (transcriptional adaptor 3)
- CACNG4 (calcium voltage-gated channel auxiliary subunit gamma 4)
- SYK (spleen associated tyrosine kinase)
- DNAJA4 (DnaJ heat shock protein family (Hsp40) member A4)
- MEGF9 (multiple EGF like domains 9)
- PAPPA2 (pappalysin 2)
- ACSBG1 (acyl-CoA synthetase bubblegum family member 1)
- ERG28 (ergosterol biosynthesis 28 homolog)
- MAP7 (microtubule associated protein 7)
- PCNX1 (pecanex 1)
- MUC3A (mucin 3A, cell surface associated)
- C9orf40 (chromosome 9 open reading frame 40)
- FLI1 (Fli-1 proto-oncogene, ETS transcription factor)
- HFE (homeostatic iron regulator)
- SULT1B1 (sulfotransferase family 1B member 1)
- BBC3 (BCL2 binding component 3)
- PISD (phosphatidylserine decarboxylase)
- HCFC1R1 (host cell factor C1 regulator 1)
- NF2 (NF2, moesin-ezrin-radixin like (MERLIN) tumor suppressor)
- STK16 (serine/threonine kinase 16)
- SPRR1B (small proline rich protein 1B)
- ALDH4A1 (aldehyde dehydrogenase 4 family member A1)
- SLC9A2 (solute carrier family 9 member A2)
- MC2R (melanocortin 2 receptor)
- IL11 (interleukin 11)
- SLC22A17 (solute carrier family 22 member 17)
- NPTXR (neuronal pentraxin receptor)
- PHEX (phosphate regulating endopeptidase X-linked)
- INO80B (INO80 complex subunit B)
- SLC4A3 (solute carrier family 4 member 3)
- STC1 (stanniocalcin 1)
- RUNX1-IT1 (RUNX1 intronic transcript 1)
- RNF122 (ring finger protein 122)

Decreased expression (100):
AACS, ABHD3, ACSL4, AFAP1, ANKRD13C-DT, AP1G2, ARHGAP5, BRIP1, C1orf159, CASD1, CILK1, CLEC2B, CMAS, COMMD10, DLEU2, DNAAF2, EGF, EPPK1, EXOC5, FBXL4, FCGRT, FCHSD2, FGD6, GBX2, GNA12,
GOLGA8B, GRAMD4, H2AC11, HIKESHI, HOXB9, HYI, IFIT2, IFT56, IL4R, INF2, ITPRID2, KDM4D, LPAR6, LRFN4, MBIP, MBTD1, MCTP1, MED15, MED23, MICALL2, MYLK, NCKAP1, NDUFAF7, NHEJ1, NHLRC2,
NPY1R, NXPE3, OAS3, OR7E47P, PALS2, PARP16, PECR, PGGT1B, PID1, PIGL, PLAT, PPWD1, PROSER1, PSMB8, PTCD2, PTX3, RAB23, RP2, RPE, RTL8A, RUSC2, SAV1, SDHAF3, SECISBP2, SH3TC2,
SLC25A40, SLC35A1, SLC35G2, SMAD5, SPRY1, SYTL2, TBL1XR1, TMEM156, TNKS2, TNS2, TRIM66, TSPAN12, TUBA3C, USP6NL, VPS35L, WDR76, ZBTB10, ZBTB48, ZFHX3, ZKSCAN4, ZNF107, ZNF324, ZNF571, ZNF654, ZXDC

Set: remoxipride-6342
